Ursolic Infiltration Prevent Ulcerative GSE150688 2
Mus musculus, Enrichr library RNAseq Automatic GEO Signatures Mouse

Study: GSE150688
Set type: genes differentially expressed between conditions of a GEO RNA-seq study

Up-regulated or higher (250):
H6pd Lgmn Prag1 Lipk Gpr84 Prss22 Slc5a7 Gm5150 Adamts1 Igkv13-84 Cyp4f40 Plscr1 Egr2 Csf2rb Nrg1 Htr7 Got1 Spp1 Pirb Cp Ube2n-ps1 Dhh Dnaja1 Acsbg1 Lrch4
Clca4b Emb Slc36a2 Gpd2 Cpa3 Mtrex Tlr13 Fpr2 Irak4 Glipr2 Ighv1-20 Sdf2l1 Bin2 Gml Fgd3 Pgd Sirpb1a Egln3 Lpcat4 Gtpbp4 Marco Trim29 Duox2 Pde9a Galnt2
Ripk3 Pgp Ywhag Tnfrsf9 Aldh1a3 Lat Vcam1 Ggta1 Spsb1 Rtn4rl2 AI661453 Maff Cst7 Itgam Ddx18 Nfkb2 RP24-176A1.3 Gm15280 C3 Cdc5l Angptl4 Zdhhc13 Siglece Lrrc25 Gns
Slc5a9 Pla2g7 Ighv7-4 Gm7336 Pdia6 Arid5a Ms4a6c Ctla4 Gpd1 Efhd2 Il4ra Asns Tgm5 Chac1 Gm10705 Zfp969 Calr Cd38 Gsta5 Dgat2 Trim15 Tgfbi Gpnmb Gcnt2 Ptpn1
Iglv1 Drg1 C5ar1 Serpina3m Lbp Cebpb Selplg Ltf Scube1 Rab27a Cndp2 Fam3c Tnfrsf1b Mipep Rars1 Krt7 B4galt1 Gm44126 Hyou1 Rap2b Creld2 Steap4 Txnrd1 Wdr36 Sla
Kcnj8 Col18a1 Slc7a9 Batf Sh3pxd2b Afg2a Ctsc Cd101 Cd247 Tlcd3a C4b Jak3 AI607873 1600014C10Rik Sulf2 Lrrc47 Socs3 Gspt1 Sec14l1 Gsta1 Tgm2 Adamts4 Laptm5 Ppp1r9b Serpina3n
Vps53 Ero1a Atp1a3 Gm6565 Dynlt1-ps1 Cyp7b1 Canx Nr1h4 B4galnt4 Chordc1 Zwint Cd8b1 Marcksl1 Unc13d Smox Csf2rb2 Pim1 Nfil3 Ms4a4a Ms4a6b Ddx19a 5730507C01Rik Dusp1 BC022687 Slc39a4
Spidr Washc5 Ereg Slc10a6 Stat3 Prss27 Fcrlb Mt2 C6 Osmr Dpp9 Ifitm1 Lrrc19 Cldn2 Lama1 Tmem54 Slc39a1 Hcls1 GM20425 Plrg1 Ighv1-9 Farsb Igfbp5 Il2rb Pgs1
Arpin Upk3b Ppme1 Eif3j2 Cers2 Spring1 Rps6ka4 Gda Pfkp Cxcl13 Prex1 Hp Saa3 Ggt5 Serpinb1a Mmp19 Trbv1 Hsd11b1 Otud3 Gch1 Ptk6 Hgf Wdr86 Ddah1 Lpo
Ms4a6d Fcgr4 Ggt1 Apoe Dhrs9 C130050O18Rik Crlf2 Mmp7 Sirpb1c Atp6v1b2 Icam1 Hmox1 Dusp9 Ccdc88b Pet117 Gpr18 Serpina3g Gpx3 Hsph1 Naa60 Rdh10 Selp Cyp4f18 Aldh9a1 Hspa5

Down-regulated or lower (250):
4833420G17Rik, 4930465K10Rik, 5730596B20Rik, Abat, Abo, AC149090.1, AC152063.15, Ahnak2, Akr1c14, Aldh8a1, Alox12, Ankrd16, Appl2, Arhgap26, Arhgef15, Arhgef38, Arhgef39, Atp8b5, BC016579, Bex4, Bmp5, Brdt, Btnl9, C1qtnf3, Ca2,
Cabcoco1, Capn6, Capsl, Casq2, Cav1, Cc2d2a, Ccl21d, Cd300e, Cd46, Cdk15, Ceacam2, Cep72, Ces2g, Cfap20dc, Cfap61, Cimap1b, Clps, Cntd1, Cntln, Col4a3, Crisp3, Csmd3, Csrnp2, Ctf1, Cuedc1,
Cyp2c69, Dach1, Ddb2, Dgke, Cit, Dmp1, Dnah5, Dnajb4, Dnhd1, Egfl7, Elfn2, Emcn, Enpp6, Entrep2, Ephb3, Ephx1, Ephx4, Ermard, Esm1, Esrrg, Exoc3l2, Fam161a, Fam229b, Fam76b, Farp1,
Fbxl12, Fbxo17, Fgf9, Fgfr3, Fnbp4, Fsd1l, Fzd7, Ghr, Glt1d1, Glul, Gm11735, Gm11821, Gm11960, Gm12503, Gm13199, Gm16574, Gm18733, Gm2026, Gm20605, Gm21190, GM21967, GM28048, Gm29666, Gm3755, Gm42857,
Gm43540, Gm6211, Gnal, Gnrh1, Gpt2, H1f0, H2bc21, H2bc23, H3c4, Hepacam, Hexd, Hhip, Hjurp, Hnrnpdl, Hoxa11, Hoxa2, Hoxa3, Hoxa5, Hoxa6, Hpn, Htr4, Hunk, Hykk, Ifi203-ps, Impg2,
Ints6l, Jam3, Kazald1, Kcnh7, Kctd12b, Kdr, Klc1, Large2, Lin7a, Lmntd2, Lpar1, Ly6g6c, Magix, Mapk12, Med12l, Mfsd2b, Mroh2a, mt-Nd2, Mtx3, Myct1, Myo3a, Myoc, Nlrp9b, Nrip2, Ntf3,
Nuak1, Nxpe2, Odad1, Or51e2, Mia, Pcdhga8, Pcgf2, Pde6h, Pdzd7, Peli1, Pitpnm3, Pla2g3, Plekhd1, Plvap, Podxl, Rbp4, Ppp4r1l-ps, Prkar2b, Prkcg, Psg16, Ptbp2, Pyroxd2, Rapgefl1, Rasd2, Rasgef1b,
Rassf9, Rem1, Retnla, Retreg1, Rftn2, Rfxank, Rgcc, Rnf32, RP23-281F13.1, RP23-313J14.7, RP24-388A6.3, Rps23rg1, Rtkn2, S100pbp, Scamp1, Scml2, Sema3a, Sema4g, Serinc5, Sfxn2, Sfxn3, Sike1, Six4, Slc16a11, Slc16a13,
Slc25a47, Slc26a3, Slx1b, Sorbs2, Spag17, Spink10, Sptbn5, Sspo, St6galnac2, Strip2, Styk1, Sycn, Syne1, Tceal1, Tceal8, Tcf15, Tcf21, Tcf7l2, Tek, Tet2, Tgfbr3l, Tlcd1, Tm4sf1, Tmt1a, Tshz1,
Tspan33, Ttc6, Ttll10, Upb1, Ushbp1, Usp17la, Vegfa, Wdfy1, Wls, Xirp1, Ypel1, Zfhx3, Zfp1006, Zfp386, Zfp457, Zfp488, Zfp579, Zfp677, Zfp711, Zfp715, Zfp772, Zfp941, Zkscan5, Znrf3, Zranb1
